Gene set: Lungs H5N1 Avian Viruses GSE100522 2
Species: Mus musculus
Database: Enrichr library RNAseq Automatic GEO Signatures Mouse
Study: GSE100522
Set type: genes differentially expressed between conditions of a GEO RNA-seq study

Up-regulated or higher (250):
Trim34b, Ms4a18, Tmem171, Phf11a, Dmbt1, Efcab8, Gm14494, Mpeg1, Lmcd1, Igtp, H2-T24, Bst2, Gm12185, AA986860, Bmp10, Ifit3, Fas, Lypd8, Nt5c3, CR974586.6, Gbp3, Or52b3, Mcf2l, Enpp4, Steap4,
Prdx6b, Gm7592, Gm43302, Stat2, Pnp, Gbp5, Ifi205, Asap3, Ifi47, St14, Slc5a1, Slc10a6, Cfb, Trim30a, Ccl20, Iigp1, Adamtsl2, Xdh, Cxcl1, Apol7a, Dtx3l, Ms4a8a, Sp140l2, Foxo3, Sp100,
Sectm1b, Sema4c, Socs3, Gm18301, Ifi44, Pml, Mitd1, Gm7609, Eif2ak2, Sema7a, Trafd1, Gm3373, Mx2, Ccl17, Znfx1, Lgals3bp, Atp10a, Gbp2b, Tspan11, Tor1aip2, Ifna4, Lcn2, Spats2l, Adar, Tgtp1,
Cecr2, Isg20, Gbp2, Ifi202b, Oasl2, Apol9b, Tent4a, Epsti1, Gm2619, Tent5a, Dhx58, Zbp1, Hpx, Ogfr, AC132444.1, Trex1, Anks1b, Trim34a, Misp, Cxcl9, Mx1, Gbp11, Mab21l3, Tdrd7, Hsh2d,
Fbxo39, Cldn2, Slfn8, Retnla, Arg2, Rnf213, Stat1, Adamts15, Trim12a, Antxrl, Ly6c2, Gm6684, Isg15, Gm6548, Xaf1, Il12b, Gm19244, Tor3a, Helz2, Ly6a, Elf3, Cd86, Duoxa2, Vmp1, Plekhs1,
Tnfaip2, Map3k8, F7, Apod, Orm2, Apol10b, B4galt5, Hap1, Kcnh4, Daxx, Gm15433, Mbd1, Cd14, Dll1, 9930111J21Rik1, Parp12, Ncoa7, Mndal, Sgms1, Ifnb1, Siglec1, Ccl12, Nampt, Tap1, Gm6960,
Phf11d, Piwil4, Tlr9, Rtp4, Gbp10, Ifih1, Oas1b, Samd9l, Nlrc5, Gadd45g, Gbp6, AC168977.2, U90926, Ifit2, Cmpk2, Oas2, Rnf31, Gbp7, Gm43802, Zcchc2, Ifit1bl1, Proz, Oas3, Tcirg1, Parp11,
Gm10273, Usp18, Tlr3, Gpr33, Ifitm3, Chrnb2, AW011738, Gpnmb, Herc6, Zc3hav1, Ifit3b, Parp14, Irgm2, Sectm1a, Ube2l6, Trim25, Trim21, F830016B08Rik, Ifi35, Trim12c, Iigp1c, Ly6e, Iapp, Parp10, Gm12250,
Ifi204, Apol9a, BC023105, Tgtp2, Casp4, Gm5970, Phf11c, Phf11b, Sp110, Csprs, Trim14, Trim30d, Cxcl10, Asb17, Birc3, AI607873, Birc2, Uba7, Pla2g4c, Khdc3, Ifit1bl2, Irf9, Aox4, Sp110-ps1, Irgm1,
Phf11, Tnip3, Gm5431, Ifi44l, Apobec3, Ifit1, Adamts9, Vnn3, Parp9, Slfn2, Irf7, Ppp1r14d, Ifi211, Rigi, Ggt5, Gm14654, Oasl1, Lgals9, Fbxw17, Nfil3, Cxcl5, Defb52, Ddx60, Rsad2, Fkbp5

Down-regulated or lower (250):
1700012B09Rik, 1700028K03Rik, 3425401B19Rik, Acsf2, Adamts20, Adamts5, Adhfe1, Ahr, Aldh5a1, Aldh6a1, Aldh9a1, Anxa11, Aplnr, Apol7b, Ar, Por, Arhgap18, Arhgap20, Arl3, Asgr1, Bank1, Bcl11a, Blk, Bmx, C130074G19Rik,
Cabcoco1, Cat, Cbr3, Cbs, Ccdc154, Ccdc85b, Ccdc88c, Ccn1, Cd19, Cd1d2, Cd37, Cd5l, Cd79a, Cd79b, Cdc42ep3, Cdh2, Cdkn2c, Cep70, Ces1f, Chrm3, Chst12, Chst3, Cisd1, Cldn8, Clnk,
Cpne4, Cspg4, Csrp2, Cxcr4, Cxcr5, Cxxc4, Cxxc5, Cyfip2, Cyp2f2, Dbp, Dcdc2a, Cr2, Dixdc1, Dnaaf6, Dnah6, Dpy30, Dtx1, Dusp10, Dusp14, Dusp26, E130114P18Rik, Efcab12, Egln1, Elobl, Epha4,
Ephb3, Erich5, Evpl, Fahd1, Fam107b, Fam181b, Fam20a, Fam43a, Fam81a, Fcmr, Fcrla, Fcrl1, Fgf14, Fhit, Fmn2, Fosb, Foxo6, Frem2, Fzd10, Fzd6, Gad1, Gask1b, Gdnf, Gfra1, Gm11763, Gm12539,
Gm12924, Gm13161, Gm16042, Gm18325, Gm19680, Gm20708, Gm3055, Gm3500, Gm6728, Gnb1l, Gpr155, Gpr174, Gramd4, Grb14, Gstm1, Gstm7, Gzma, H2-Ob, Hdac9, Hepacam2, Hexim2, Hhex, Hic1, Hid1, Hlx,
Hnrnpa1l2-ps, Igfbp3, Igha, Ighd, Ighg1, Ighm, Ighv1-18, Ighv1-67, Ighv3-2, Ighv4-1, Igkc, Igkv1-88, Igkv10-94, Igkv10-96, Igkv14-126, Igkv16-104, Igkv17-127, Igkv3-10, Igkv3-4, Igkv4-55, Igkv4-59, Igkv5-48, Igkv6-23, Igkv8-24, Igkv8-27,
Iglc1, Iglv1, Irf4, Irs1, Isoc2b, Itprid1, Jchain, Kash5, Kif21b, Klhl14, Klrb1c, Klrd1, Klrg1, Lrig3, Lrrc26, Lrrn3, Mab21l4, Mafb, Map3k1, Mgat3, Mmgt1, Mmp9, Mmrn2, Mrgprf, Mrps31,
Ms4a1, Mycl, Myct1, Mylip, Mzb1, Nadk2, Nr1d1, Nr4a1, Nrarp, Ntf3, Ntrk2, Nuak1, Nudt7, Otud1, P2rx2, Pabpc4l, Pabpc5, Pacc1, Pank1, Pax5, Pcdh15, Pdcd4, Pgr, Pipox, Pir,
Pou2af1, Ppp2r2b, Prkcb, Prr36, Prr5l, Prss8, Rab6b, Rai2, Rasal1, Rassf3, Rassf9, Rrad, Rspo3, Rtl8c, Sacs, Sbk1, Sec14l5, Sh3rf2, Shisa2, Siglech, Six4, Slc26a2, Slc29a4, Slc35e3, Slc35g2,
Slc4a5, Slc6a15, Smad9, Spib, Spns2, Sstr1, Ssxb5, St8sia4, Syna, Tbc1d31, Tdrd9, Thy1, Tiam1, Tln2, Tmem64, Tmigd1, Tob1, Tox3, Ugt1a1, Ugt8a, Vstm2b, Ypel3, Zfp518b, Zfp667
